Organism: Mus musculus
Source: KnockTF
Method: differential expression after knockdown or knockout of a transcription factor or cofactor; direction is not given

Most changed genes, in the source's order (200):
Xist, Hoxb9, Hoxc9, Hoxb2, Six1, Cdkn2a, Alx1, Alx3, Entpd2, Aldh1a2, Tal1, Pax8, Hoxa13, Fgf4, Tbx1, Barx1, Slc14a1, Gjb3, Pou3f3, Nts, Mlc1, Prss16, She, Twist1, Atp2a3,
Ifnlr1, Dmbx1, Pitx2, 1700003D09Rik, Ripk4, Zc3hav1, Nr2e3, Eda2r, Cdc50b, Drd4, Tbr1, Lamp5, Alms1-ps2, Pdlim3, Bnc1, Cldn3, Cartpt, Grhl2, Ocln, Foxf1, Otog, Omg, Ripk3, Pax5, CK137956,
Mpzl2, Npy, Uncx, Foxc1, Nwd1, Cbr3, Sall1, Pmaip1, Tbx15, Optc, Susd5, Gcgr, Hspb1, Plvap, Htr3a, Gbx1, Msx1, Cpa3, Asb4, Cdkn2b, Cbln4, Fgf5, Alx4, H2-K1, Vwa2,
Lipg, Smoc2, Nfix, Ripply2, Sox14, En2, Cnpy1, Rftn2, Sardh, Ddx43, Mt2, Hhex, Nfatc1, Abcc8, C1ql2, Klhdc7a, Stat5a, Cldn7, Trp73, Cd14, Pde6h, Lgi3, Olig1, Flt4, Marveld3,
Tbx18, Crlf1, Prrx2, Col5a3, Plk5, Ppp1r1b, Sypl2, Gpr50, Comp, Kcnh3, Msx2, Gja8, Kcna1, Gata2, Tcfl5, Prrx1, Scarf2, Plek2, Adamtsl5, Gal3st1, Ppara, Nrip3, Robo3, Rnf43, Atp1a2,
Esr1, Pitx3, Dmrta1, Tbx21, Nxph1, Bcan, Lhx3, Sox1, Rab38, S1pr5, Rassf10, Phldb3, H2-Q6, C130074G19Rik, Slc24a4, Tor4a, Mt1, Shox2, Card10, Qrfpr, Tap2, Ccnd2, Tex16, Sall4, Slc6a2,
Ednra, Tnfrsf11b, Perp, Igfbp3, Cd248, Ano3, Tap1, AI661453, Ppm1j, Hapln4, Skap2, 2810459M11Rik, Slc17a7, Slfn2, Lyz2, Phlda3, Cd93, Dlk1, Chrna6, Mlxipl, Cav1, Lhx5, Edar, Crym, Tnc,
F11r, Gpr34, Mecom, Oprk1, Aqp4, Vipr1, Calb1, Dsp, Npy5r, Ibsp, Rrad, Kcng1, F2rl1, Nod1, Col26a1, Fli1, Igf2, Mkx, Samd7, Rab37, Maf, Nrgn, Fgfbp3, Ptges, Slc22a23

Perturbed factor: Ezh2 (DataSet_11_333)
